Genes Up-Regulated In NES-Q13 Vs NLS-Q13 Changed Genes In PC12 Cells GSE26933
Mus musculus, Enrichr library HDSigDB Mouse 2021

Study: GSE26933
Set type: gene signatures collected for Huntington's disease research
Resource: https://www.hdinhd.org/

Genes (142):
Fgf16, Rras2, Acy3, Pcdhb13, Tgfbi, Olfml3, Vldlr, Plaat3, Fxyd5, Mtmr12, Anxa5, C2cd4a, Mmp10, Chac1, Crabp1, Apba2, Sprr1a, Pcdhb19, Ptger3, Pros1, Pcdhb7, Egr1, Ocln, Pinlyp, Shc4,
Smo, Stc1, Plcb1, Btg2, Ezr, Krt8, Pkia, Wif1, Parp8, Mx2, Zdhhc15, B3gnt9, Grin2c, Fstl1, Misp, Eps15, Bach2, Nnat, Sgms2, Tac1, Cpq, Pcdhb2, Cldn6, Ano3, Ptprr,
Ky, Heg1, S100a11, Kcnq3, Mmp13, Pygl, Lyn, Cyp11a1, Dlk1, Pcdhb16, Rnf144b, Dusp9, Il6, Celf2, Gtf2f2, Rab7b, Nqo1, Col12a1, Slc16a6, Pcdhb18, Tm4sf1, Slc9a2, C1qtnf6, St6galnac2, Gpcpd1,
Npy1r, Piwil4, Dydc1, Calml4, Stx17, Prrg4, Pcgf5, Pcolce, Odc1, Degs1l, Epha2, Nyap2, Gbp2b, Ampd3, Pgr, Ahrr, Wdr25, Tm4sf4, Cdh1, Phlda2, Tln2, Hspa4l, E2f5, Il20ra, Arhgef5,
Mast4, Plk3, Tekt1, Hk2, Ppp1r3b, Dab2, Tmem54, Notch4, Mmp25, Atf3, C2cd4b, Ppl, Mmp3, Rbpms2, Tmem106a, Tpd52, Lats2, Pcdhb3, Ddc, Dapk2, Lif, Pex5l, Gjb5, Casp4, Slc22a23,
Tns3, Gch1, Rgs5, Trim29, Afg2a, Fam163a, Ajuba, Cplane1, Atp2a3, Phlda1, Mdga2, Rcn1, Chst5, Sparc, P2ry12, Lin7a, Fa2h
